Organism: Homo sapiens
Source: CM4AI KOLF21J CRISPRi Gene Perturbation Atlas, Harmonizome

Up-regulated genes (193):
AADACL4, ACE2, ACKR2, ACTL10, ALDH18A1, ANKRD30A, ANKRD65, ARL14EPL, ASIC4, AVPR1A, BCL2A1, BGN, C1QTNF12, C5orf58, C9orf43, CALHM5, CATSPERH, CCDC121, CCDC88A, CCR4, CCR9, CD19, CD22, CD96, CDC20B,
CDKN2D, CFAP276, CFI, CKAP4, CLEC5A, CNTNAP4, CROCC2, CRYBA1, CSF1R, CTNNA1, DDX47, DIO1, DNAH2, DRC5, DRC7, DRICH1, DSG1, DUSP13B, EMP1, F7, FAM167A, FAM240C, FCER2, FCN3, FETUB,
FGF23, FGF9, FIGLA, FKBP1C, FRRS1, FXYD3, GALNT15, GATD3, GGTA1, GLRX3, GNRHR, GOLT1A, H2AC14, H2BC1, HCN4, HMGCLL1, HMGCS2, HNF1B, HSPA1L, HTR3C, HTR3E, IBSP, IFITM10, IFITM5, IL17REL,
IL19, IL5, IL7R, INO80E, ITGA10, KIF5B, KLHL34, LCNL1, LHX1, LRRK2, MAPDA, MATK, MED18, MED8, MEIS1, MMP11, MOG, MORC1, MRGPRX3, MRPL45, MSTO1, MUSK, MYL12A, NECTIN4, NFILZ,
NKX6-2, NPAP1, NREP, NWD2, NXNL1, OR14A16, OR56A3, P2RX1, P3H4, PADI6, PATE4, PBOV1, PDE6A, PHF14, PHGR1, PIWIL1, PLA2G4D, PNMA6E, POP1, PRDM12, PSD2, PTGER1, PTPRR, PUF60, RAB11FIP4,
RAB7B, RAN, RBP4, REEP1, RFPL3, RGPD1, RNF26, RPRM, RSAD2, RXFP2, SAA1, SAPCD2, SCIN, SCN3A, SDR9C7, SERPINA11, SERPINB8, SHE, SLC22A24, SLC22A7, SLC6A18, SLC6A20, SLC6A4, SLC75A1, SLX1A,
SMIM20, SMIM32, SOHLH1, SPACDR, SPDYE8, SPN, STAB1, STARD6, SULT1A3, SVOP, TAF7L, TAS2R10, TAS2R13, TBPL2, TEPSIN, TLDC2, TLE6, TLR9, TM4SF1, TM4SF20, TMEM176B, TMEM31, TMIE, TMUB2, TPST2,
TPTE, TSPAN19, TUBB4A, TUBB8B, TYRP1, UBE2U, VSX2, VWA7, VWC2L, WARS1, WFIKKN2, WNT16, ZAN, ZC3H12D, ZFP92, ZNF524, ZNF541, ZNF800

Silenced gene: FAH
